Silenced gene: ANKS1A
Species: Homo sapiens
Database: CM4AI KOLF21J CRISPRi Gene Perturbation Atlas, Harmonizome

Up-regulated genes (240):
NPDC1 PTGER1 GJD4 CSTA DCDC1 PLIN4 PCDH19 ZNF750 GPR26 RBP4 OTUD6A TRAPPC10 PDC RNF227 CFB SPDYE11 TXNDC11 WFDC8 SULT2B1 CRYGA ZNF436 MIXL1 RPLP1 NOP58 EIF5AL1
LY6G6D ANKRD13B ERLN RNF212 ADAMTSL5 PDCD1 DLK2 FGF4 NEU4 OIT3 CXCL14 HBG2 CAGE1 CFP SIGLEC1 RGS8 FMR1NB ANKRD40CL NT5C1B ELAVL1 LRRN4 ERN2 PLK5 KIAA1217 TAF1A
RGPD3 HIC1 MDK NENF FRMD1 PGBDF EFCAB12 UTP23 PCDHA2 STAB1 LORICRIN CD68 P2RX2 C11orf91 ANXA9 APEH GSC SPMIP8 NR5A1 SPMIP9 ADAP2 DRC5 CIMIP2C SGCG PRKD3
TMEM120A SCARA5 PITX1 SOST LOC124901449 LDLRAD2 PPEF2 LPP CCNO RHBDL1 DCST1 CHIT1 GPR75 HK3 CLEC14A ZBTB16 NDRG4 ATP10B ATP1A4 GALNT3 WFDC6 TMEM229A C17orf114 DMRTB1 RCC1
SCAMP3 ELOVL7 FAM177B WBP1 OR3A1 LRRC24 NACA RUMY4 SSTR5 OPALIN LTF EFHB KLHDC10 PNMA8B SELENOS LBX2 IRF5 GPR68 NACA2 DDX4 H2BK1 GLUD2 PDILT SLC6A2 H2AZ1
SLC9C2 PLGLB1 MCM7 GOLGA6C OVOL3 NLRP3 CLEC12A CDKN2B COX4I1 TEX53 ACOT1 DLK1 DLX3 MRPS6 TM4SF20 ARHGAP15 FOXS1 GNAO1 HORMAD1 KRABD3 GATA2 REP15 CD300LG FABP12 COLGALT2
S100B H4C1 PPP2R5D ESR1 ST18 TBX18 LDHAL6A MGAT4D DEFB107B GYS2 GPAT2 NAPSA TCN1 VWA3A TBX15 SERPINB4 OR1C1 CSMD2 GRB7 EBF2 SAA1 HMCN1 FXYD3 SLC35G5 RPL11
CTAGE9 UGT2B4 HMGCS2 TMEM88 CEACAM20 THSD8 SMTNL2 SIX1 ASTL SMKR1 TBATA ABCA10 NLRP14 C22orf23 NPPA CPLX4 CNGA1 INSL3 THRSP CELF6 SPDYE18 CECR2 GET4 DIS3 B4GALNT2
RHOJ ZNF705B HRG RTN4RL1 GPR6 TRHDE TCIRG1 GNG8 SPACDR CLIC5 NCCRP1 TBC1D26 NXPH3 DGCR6 CDH5 ARNT ARMCX5-GPRASP2 SCART1 FCER1G FAM167A LOC112694756 PARP3 CST5 LMOD3 ANKRD22
MYBPC1 ADH7 SAA4 ANKRD40 ADAM21 PGC VWA3B CNTN6 IRX5 LAMTOR2 PNN CFAP97D2 DCAF4L1 DHRS9 POU2AF1
